Gene set: BRD-K46692335_-666_HT29_6.0_h_10.0_um
Species: Homo sapiens
Database: Harmonizome dataset LINCS L1000 CMAP Signatures of Differentially Expressed Genes for Small Molecules
Set type: small molecule perturbation
Association: gene-small molecule associations by differential expression of gene following small molecule perturbation
Measurement: gene expression by L1000 assay

Increased expression (17):
AGR2 BASP1 CYP1B1 DDIT4 EFEMP1 HMGCR IGFBP2 IL1R1 INSIG1 PIR PLAU PLCB3 SCD SLC7A11 SRPX UTP14A XBP1

Decreased expression (12):
EDN1, TNFSF10, SERPINI1, A2M, 1060P11.3, NAP1L1, ZEB1, IGFBP7, RNF128, IFIT1, FRZB, CLEC2B
